PP-3
Homo sapiens, Enrichr library LINCS L1000 Chem Pert Consensus Sigs

Set type: genes differentially expressed after treatment with a drug or compound
Resource: https://maayanlab.cloud/sigcom-lincs/#/Download

Up-regulated or higher (248):
ABHD17A ACTG2 ADA ADAMTS1 ADCY1 ADH5 ADRB2 AK2 AKAP7 AKR1B10 AKR1C1 AKR1C2 AKR1C3 ALDH1A2 ALDH3A2 AMPD1 ANPEP AOC1 APOBEC3G AQP1 ARF6 ARHGAP6 ATG7 ATP6V1D ATP6V1F
BMP6 CA12 CASP10 CASP2 CAV1 CCNC CCND1 CCNE1 CCNG1 CD99 CDC20 CDC42EP3 CFD CITED2 CKM CLDN10 CLEC3B CLIC3 CNN1 CNOT4 COL4A6 COLEC12 CRYBG1 CSRP1 CTSE
CYCS DCK DCT DCTN3 DDX3Y DEFB1 DERA DES DHRS2 DHRS9 DOCK10 DPYD EAPP ECM1 EEF1A2 EFNA5 EIF1AY EMP3 ENC1 EPN2 ERAP2 EREG ERLIN1 EXO1 FAM117A
FAM3C FAT4 FBXL12 FHL1 FKBP11 FLI1 FLNC FLRT3 FNBP1 FRY FSD1 FSTL1 G6PD GALNT11 GALNT12 GALNT14 GBP2 GLA GNG11 GPATCH8 GSTM3 GSTP1 GUK1 GYPC GZMH
HDDC2 HIPK2 HMG20B HOPX HOXB2 HSPA6 ID1 IDH2 IER5 IFI16 IMPA2 INAVA IPO13 ITIH5 ITM2A JAK2 JCHAIN JPT1 KCNJ15 KDM5D KIAA0753 KLF4 KRT18 KRT19 KRT6A
KRT76 KYNU LDB3 LDOC1 LMOD1 LPCAT4 LPIN1 LRRC17 MAGEA1 MAGEA12 MAGEA3 MAGEA6 MAGEB2 MCM6 MDFIC MEIS1 MFAP4 MFHAS1 MGP MITF MRPL9 MT1E MT1G MT1HL1 MT2A
MYBL1 MYH11 MYL1 MYL2 MYLIP MYOC MYOF MZB1 NAV3 NEIL3 NFE2 NMU NPRL2 NPY1R NR3C1 NRGN NUP85 OGN OPHN1 ORC1 PCK1 PDE10A PDLIM3 PDZK1IP1 PFKP
PLCL2 PLN POT1 PPP1R3C PRAME PROCR PSMB8 PSMB9 PTGS2 PWP1 RAC2 RASGRP1 RBPMS RFX5 RHOH RPL29 RPS4Y1 RTN2 S100A10 S100A7 S100A8 S100A9 SCD5 SCN3A SDC1
SDC4 SERPINA1 SERPINE2 SETBP1 SFN SFRP1 SFTPA2 SFTPB SFTPC SLC14A1 SLC35F2 SLC3A1 SLCO3A1 SMARCD3 SMPX SNX6 SP140L SQOR SSBP2 SSR4 SSX1 STARD5 STC1 STUB1 SUCLG1
SULT1C2 SVIL TAPBPL TFPI THBS2 TIMM9 TLR4 TNFRSF11B TNFRSF17 TRHDE TSPAN7 TTN TXNIP TYRP1 UBE2E3 UQCR11 USP9Y VDAC3 VEGFC VNN1 WNT5A ZBED2 ZEB2

Down-regulated or lower (247):
A2M, ABCA1, ABLIM1, ADAP2, AGT, AHNAK2, ALCAM, ALDH5A1, AMPD3, ANO1, ANOS1, ANXA3, AP1S2, APBB2, APOC2, ARF3, ARG1, ARPC1B, ATMIN, ATP13A2, ATP6V1C1, AZGP1, AZIN1, BAG1, BCAM,
BHLHE41, BIK, BIRC3, BMP7, BPHL, C1QA, C1QB, CAST, CBX5, CCDC86, CCN2, CD14, CD163, CD81, CD93, CDH11, CFDP1, CHN1, CLDN1, CLGN, CLIP2, CMTM6, CNIH3, CNN3, CNPY3,
COL10A1, COL11A1, CORO1A, CPNE3, CSF2RB, CSRP2, CTH, CTSZ, CXADR, CXCL13, CYBB, DDIT4, DENND5A, DEPP1, DHCR7, DST, EIF5, ELOVL5, EMP1, ENPP1, ENPP4, FABP5, FABP7, FADS2, FASTKD5,
FBN2, FBXO11, FCER1G, FCGBP, FIS1, G3BP1, GADD45B, GALNT6, GAP43, GATM, GLDC, GOLIM4, GPM6B, GRAMD2B, GSDME, HACD2, HAMP, HBEGF, HCK, HEY1, HLA-DQA1, HMGCS1, HPGD, HSPA1A, HSPA2,
HTRA1, IFI27, IFRD2, IL1B, IL2RG, IMPA1, INHBA, INHBB, INSR, IRS2, ITPR2, KCNK3, KHDRBS3, KIF1B, KRT23, KRT5, LAMP5, LAPTM5, LGR4, LIMS1, LOX, LRRC15, LTB, LXN, MAP9,
MAPK13, MARCKSL1, MATN2, MCOLN1, MMP10, MMP9, MNDA, MRPS12, MSMB, MTUS1, MYO1B, MYO1E, MYO5C, NAV2, NCAM1, NCF4, NDRG2, NDRG4, NEFH, NEFM, NPDC1, NR4A1, NRCAM, NUPR1, OGFRL1,
OLFML2B, OSBPL8, P4HA1, PAWR, PAX5, PDZD2, PEG10, PEG3, PGLS, PHLDA1, PIN1, PKP2, PLAAT3, PLXNC1, PMP2, POLR2I, PON3, PPM1H, PRG2, PRKDC, PTGES, PTP4A1, PTP4A2, PTPRE, PTPRK,
PTPRZ1, PUF60, QDPR, RAP2A, RAPGEF5, RARRES1, RASSF2, RBP1, RET, RNASE1, ROBO1, RUBCNL, RYR1, S100P, SCD, SCUBE2, SEMA5A, SERINC5, SERPINA5, SFRP4, SHOC2, SLC16A1, SLC25A32, SLC7A1, SMARCA1,
SMC1A, SOBP, SORL1, SOX9, SPARCL1, SPINT2, SPRED2, SPRY2, SPTBN1, SRC, ST6GALNAC2, STAB1, STK38L, STMN2, SUCO, SV2C, SYBU, TBCB, TBX3, TCL1A, TCN1, TF, TFF1, TFRC, THBD,
THBS1, TM7SF2, TMEM204, TMEM45A, TNFRSF21, TPP1, TREM1, TSPAN13, TSPAN31, TSPYL5, TUBB2B, TXNDC9, VAMP1, VEGFA, WASHC4, YIPF6, ZC2HC1A, ZFAND5, ZFP36, ZNF146, ZNF331, ZNF91
